# BRD-K84874502

Organism: Homo sapiens
Source: Harmonizome dataset LINCS L1000 CMAP Chemical Perturbation Consensus Signatures
Set type: small molecule perturbation
Association: gene-small molecule associations by differential expression of gene following small molecule perturbation
Measurement: gene expression by L1000 assay

Increased expression (231):
ERH MRPS10 SEC23A CAPZA2 CYP20A1 ARPC5 EXOSC8 COMMD3 CRADD PRPF39 SRP9 UBE2E1 GATA4 ITGB1BP1 LYRM2 THBS1 CDKN3 CDKL3 DNAJC15 NRAS IVNS1ABP HSBP1 BCAS2 MED6 HIKESHI
UBA3 BBS7 ATP5F1C G0S2 SKIC8 ITGAE PLA2G5 DLEU1 LIAS WASHC3 RAP1A PSMG1 MED28 RPAP2 HDAC2 ACP1 THOC7 BBIP1 GMNN IL18 TMEM14B MAD2L1 SDHC CNIH1 LAMTOR3
CRYGD SCN2A UBE2NL HPRT1 SDHAF3 LRRC1 CTLA4 ZSCAN12 FCF1 EBAG9 ZBTB25 ZNF177 PPAT MAT2B RB1 GLTP RXYLT1 SLC15A2 SELENOF RAB30 PIGB CCNC RAB23 ADRB1 CSRNP3
ORC3 KLHDC8A BCAP29 SSBP1 EXT1 CORO1C HES2 C1D ICOS COMMD8 MYL12A PPA2 IGFBP7 PAICS POLE3 IFT22 ERCC8 EMC8 COQ2 NDUFB3 POLR2J2 OXSM TIPIN GGH ACTR10
SLC39A9 CD58 CGRRF1 CRIPT SIM2 KCNQ1 SNRPB2 AP4S1 ADAM17 SNRNP27 MCM3AP-AS1 TSPAN6 ARL1 ESD ZIM2 ZNF669 SUMO4 RSL24D1 EEF1E1 TCF21 ACTR2 GTPBP8 TAF9 SNRPG MYL12B
DEK GIN1 PRDX3 PAK1IP1 RAN ACYP2 UBE2V2 MMADHC BAG2 GTF2H5 ADPRM CREM POLR3F MTMR6 CALD1 MRPS28 YME1L1 RAD51B THAP1 RMDN1 MRPL13 POLR2F CHMP5 NUTF2 EFCAB11
PGM5 SNRPB CTNNB1 FPGS PMPCB HTR1E HSF2BP GTF2A2 NSA2 DCK ATP5PB SLC50A1 TMEM126B CMC2 SH3BGR ARPP19 OARD1 PTP4A1 DMAC2L RNASEH2A CNBP PIGH PSMA6 RARRES1 POLR2K
KAT8 DLD PNO1 AIMP1 SERPINB8 TMEM184C KDELR2 ENSA SELENOT AZI2 PSMD6 ORC2 THUMPD2 MRPL9 RTRAF NDUFB1 RIOX2 NT5C3A ATP5PD ZNF280D P2RY10 PCNP SMAD5 CYB5R4 ZBTB32
PTMA AKIP1 UBA2 MRPL33 NDUFS1 RPS7 NDUFS4 CGGBP1 LSP1 POLE2 ADI1 SNRPE NDUFA6 ATG5 SSR1 DYNLT1 SNAPC1 COQ3 ZNF136 CD52 ATP5F1E CR2 METTL5 GRB2 DSG2
MRPL35 NDUFA5 MTERF4 SPEG MRPS33 PSMA3

Decreased expression (194):
CIT, CTSL, HSD17B14, RBM10, AVL9, KCNS3, COL21A1, RUNX1, CTDP1, DYNC1H1, CELF1, DIAPH1, COBL, GAREM1, MX2, REN, CHIA, SMPDL3B, TMBIM6, PIK3R4, TMCC1, ACO2, ESYT1, RERE, ABCC2,
CTNNBL1, PHKA2, ACTR1A, RUSC1, DHX8, HTATSF1, CCND3, BMP2, AFG3L2, EPB41L3, LARP4B, DNTTIP2, GLYAT, HNRNPA1, SLC75A1, PLOD3, FBXO2, SEMA4D, PANX1, SHANK2, TULP3, PDCD11, EGFL6, OR1G1, SAFB,
ZNF24, SFSWAP, ABCA2, GMEB2, UBR4, CXXC1, USP12P1, FAM110B, WNK1, HARS1, HMCES, SEC24C, SLC61A1, CD320, TXLNA, RNF4, KLF13, WWC3, URGCP, PRPF6, TEC, BSCL2, ADIPOR2, FAM193A, MTCL1,
CEP164, TNKS, BMS1, TRIM26, GPR153, AAR2, DRICH1, KBTBD2, SETX, EFNA1, ABL1, B3GALT4, ARHGEF7, SF3A2, HTT, EIF3B, SIK3, KIF13B, SLC22A17, CDK13, CSRNP2, ABL2, SLCO4C1, PRKD2, PLCE1,
KLRK1, C2, CRABP2, SLC2A4, NUP98, PSIP1, GRN, DHRS1, LETMD1, ELAC2, MYG1, GOLGB1, TFCP2, CEP250, HOXB5, PTPN6, SLC38A10, CABYR, TAP1, MIER2, WAPL, RABGGTA, SRGAP3, ZNF34, GMPS,
VCP, VEGFD, IRX5, REEP4, HPS1, GNL2, GTF3C1, POLRMT, PRODH, AATF, LPCAT1, MAEA, TACC2, ZFC3H1, NOP2, PDGFD, CNOT1, NCOA6, GNAZ, CCDC25, ZNF609, ADGRL2, ICMT, SERPIND1, NUDCD3,
TUBB3, DDX27, RDH5, SUOX, IL33R, AP3D1, TMEM140, FSCN1, RAP2B, SLC12A9, OGDHL, TOMM70, PRDM4, EXOC3, TNFRSF10B, DHRS3, PA2G4, PIAS4, STIM1, ELF4, MPIG6B, DROSHA, GBF1, VPS41, PPP1R10,
GBA3, CRABP1, ATG13, TRAF2, FTSJ3, TNIP2, DHX30, SERINC3, DDX23, AMH, MOGS, NOD1, EHD3, SNRNP70, HERC6, PARP1, NRXN3, NFS1, CD248
